Organism: Homo sapiens
Source: Harmonizome dataset Tahoe Therapeutics Tahoe 100M Perturbation Atlas
Set type: drug perturbation
Association: gene-drug perturbation associations by differential expression of gene following drug perturbation
Measurement: gene expression by RNA-seq

Increased expression (100):
- SLC12A2 (solute carrier family 12 member 2)
- RPS12 (ribosomal protein S12)
- HSP90AA1 (heat shock protein 90 alpha family class A member 1)
- NEBL (nebulette)
- MDM2 (MDM2 proto-oncogene)
- TNFRSF10B (TNF receptor superfamily member 10b)
- RNF43 (ring finger protein 43)
- B2M (beta-2-microglobulin)
- EREG (epiregulin)
- RPS8 (ribosomal protein S8)
- ANKRD11 (ankyrin repeat domain 11)
- PRELID2 (PRELI domain containing 2)
- RPL37A (ribosomal protein L37a)
- RPL9 (ribosomal protein L9)
- NAALADL2 (N-acetylated alpha-linked acidic dipeptidase like 2)
- FHIT (fragile histidine triad diadenosine triphosphatase)
- LUC7L3 (LUC7 like 3 pre-mRNA splicing factor)
- FAM13A (family with sequence similarity 13 member A)
- RPS17 (ribosomal protein S17)
- RPLP2 (ribosomal protein lateral stalk subunit P2)
- RAD51B (RAD51 paralog B)
- TGFBR2 (transforming growth factor beta receptor 2)
- NEK7 (NIMA related kinase 7)
- ANKRD12 (ankyrin repeat domain 12)
- PSAT1 (phosphoserine aminotransferase 1)
- PNISR (PNN interacting serine and arginine rich protein)
- RPLP1 (ribosomal protein lateral stalk subunit P1)
- CEMIP2 (cell migration inducing hyaluronidase 2)
- RPS3 (ribosomal protein S3)
- MATR3 (matrin 3)
- PTP4A2 (protein tyrosine phosphatase 4A2)
- IMMP2L (inner mitochondrial membrane peptidase subunit 2)
- ARL15 (ARF like GTPase 15)
- SPRED1 (sprouty related EVH1 domain containing 1)
- SET (SET nuclear proto-oncogene)
- ZC3HAV1 (zinc finger CCCH-type containing, antiviral 1)
- BBS9 (Bardet-Biedl syndrome 9)
- SMYD3 (SET and MYND domain containing 3)
- RPL17-C18orf32 (RPL17-C18orf32 readthrough)
- OGA (O-GlcNAcase)
- RPL23 (ribosomal protein L23)
- FBXL17 (F-box and leucine rich repeat protein 17)
- MXI1 (MAX interactor 1, dimerization protein)
- NFE2L2 (NFE2 like bZIP transcription factor 2)
- PCM1 (pericentriolar material 1)
- RPL26 (ribosomal protein L26)
- RPS6 (ribosomal protein S6)
- ZBTB20 (zinc finger and BTB domain containing 20)
- TAF15 (TATA-box binding protein associated factor 15)
- RABGAP1 (RAB GTPase activating protein 1)
- TMTC2 (transmembrane O-mannosyltransferase targeting cadherins 2)
- CHD1 (chromodomain helicase DNA binding protein 1)
- ENO1 (enolase 1)
- NFKBIZ (NFKB inhibitor zeta)
- TPR (translocated promoter region, nuclear basket protein)
- PUM2 (pumilio RNA binding family member 2)
- SREK1 (splicing regulatory glutamic acid and lysine rich protein 1)
- BCAS3 (BCAS3 microtubule associated cell migration factor)
- PDIA3 (protein disulfide isomerase family A member 3)
- RAD21 (RAD21 cohesin complex component)
- METTL15 (methyltransferase 15, mitochondrial 12S rRNA N4-cytidine)
- RPL37 (ribosomal protein L37)
- SEL1L (SEL1L adaptor subunit of SYVN1 ubiquitin ligase)
- ANK3 (ankyrin 3)
- HNRNPU (heterogeneous nuclear ribonucleoprotein U)
- PHF3 (PHD finger protein 3)
- CUL3 (cullin 3)
- PDZD8 (PDZ domain containing 8)
- TNKS (tankyrase)
- TNRC6B (trinucleotide repeat containing adaptor 6B)
- CTNNB1 (catenin beta 1)
- MIER1 (MIER1 transcriptional regulator)
- CCSER1 (coiled-coil serine rich protein 1)
- SYNE2 (spectrin repeat containing nuclear envelope protein 2)
- WAC (WW domain containing adaptor with coiled-coil)
- PLCB1 (phospholipase C beta 1)
- PTBP2 (polypyrimidine tract binding protein 2)
- RPS7 (ribosomal protein S7)
- ISG15 (ISG15 ubiquitin like modifier)
- PPP1R12A (protein phosphatase 1 regulatory subunit 12A)
- HERC3 (HECT and RLD domain containing E3 ubiquitin protein ligase 3)
- CDK19 (cyclin dependent kinase 19)
- HYOU1 (hypoxia up-regulated 1)
- ARB2A (ARB2 cotranscriptional regulator A)
- CAMTA1 (calmodulin binding transcription activator 1)
- ADGRV1 (adhesion G protein-coupled receptor V1)
- MACROD2 (mono-ADP ribosylhydrolase 2)
- PRRC2C (proline rich coiled-coil 2C)
- KIF5B (kinesin family member 5B)
- KAZN (kazrin, periplakin interacting protein)
- LSM14A (LSM14A mRNA processing body assembly factor)
- EIF3A (eukaryotic translation initiation factor 3 subunit A)
- ZNF292 (zinc finger protein 292)
- CCNC (cyclin C)
- HSP90AB1 (heat shock protein 90 alpha family class B member 1)
- KDM3A (lysine demethylase 3A)
- NEDD4L (NEDD4 like E3 ubiquitin protein ligase)
- DENND4C (DENN domain containing 4C)
- EIF2S2 (eukaryotic translation initiation factor 2 subunit beta)
- KIAA1328 (KIAA1328)

Decreased expression (100):
GAPDH NPSR1 ITGA6 CD55 NALF1 ATP1B1 ANXA2 FAT1 GRIN2B FLNB MUC6 GMDS EZR KRT18 PHLDA1 TMSB10 GREB1L PABPC1 NDRG1 LAMA4 PSD3 CALB1 SLC7A11 LMO7 MYO1E
EMP1 ASPH LOC112694756 PTPRK MUC5AC BCAT1 LDHA MUC17 PITPNC1 PGK1 NAB1 ANTXR2 CEACAM5 ACTN4 GLS2 FOS HSP90B1 SLC35F3 RNF217 ACTG1 KRT19 PIGR ESYT2 ITPRID2 GCC2
RALGPS2 SLC2A1 POTEF HMGA1 FBXW7 ALCAM BAIAP2L1 FERMT1 SERPINB1 DSPP PPARG SPTBN1 RCOR1 MACF1 SVIL CLOCK SLC38A2 ARHGAP6 SH3D19 AHNAK MYH14 MGAT5 LRRFIP1 AGR2 NCOR1
GDF15 FUT8 ITGB4 MAML3 S100A6 H1-0 PTPRR HSPA5 LRCH1 UBC VCL ITGA2 LOC102724023 RIN2 MPRIP MAML2 GPRC5A PTMA BIRC6 EHBP1 GPHN MSI2 LGALS3 ST3GAL1 KRT8

Set: Ralimetinib dimesylate_LS 180
Ralimetinib dimesylate perturbation in LS 180 cell line (Tahoe Therapeutics)
